Silenced gene: H2BC18
Species: Homo sapiens
Database: CM4AI KOLF21J CRISPRi Gene Perturbation Atlas, Harmonizome

Up-regulated genes (225):
AADAT ADGRA1 ADGRE3 ADORA2B ADRB2 ALPG ANKRD49 ANXA13 ARMCX5-GPRASP2 ASAH2 ATP13A4 AZU1 BAHCC1 BEST3 BPIFB4 C10orf90 C17orf107 C6 CAGE1 CALB1 CAMTA1 CAPN8 CCDC27 CD163 CD1C
CD1D CD22 CD28 CD33 CDCP2 CEBPE CEP135 CFAP100 CFAP45 CGB7 CIMIP2B CIMIP5 CLDN5 CLUH CNTNAP4 CPA4 CPB2 CRYGA CSAG3 CSGALNACT1 CSNK2A3 CTSF DCTN2 DERPC DHRS9
DIAPH2 DKKL1 DLL4 DLX2 DLX4 DLX5 DMRT1 DNASE2B DOCK7 DOK2 DPEP2 DPYSL5 DRD5 ELL3 ERICH4 ERMN ESPNL EXPH5 F2 FABP2 FABP7 FAM50B FBF1 FDPS FEZF2
FGFR2 GDF9 GJB6 GLIPR1 GLYATL1B GPR171 GPR78 GPR85 GUCY1A1 HBA1 HIPK4 HLA-DOB IGFL2 IGIP IHH IL16 IRX1 ITGA10 ITGA8 KATNAL1 KCNA1 KCNE1 KCNH4 KCNIP3 KIF12
KLF4 KNG1 KRT222 LDB1 LHFPL3 LRRC9 LVRN MAGEA3 MAGEB1 MARCOL MB MED22 MEIG1 MESP1 MMD2 MNX1 MOV10 MPDZ MR1 MRPL49 MRPS18A MS4A12 MS4A5 MS4A7 MTNR1B
MTRES1 MUSK NDP NEUROG1 NIFK NKX6-3 NLRP5 NPAS4 NPIPB7 NRP2 NTRK2 NUTM2D NWD2 OR14A2 OVOL3 PAGE4 PAPOLA PBX1 PCDHB9 PCP2 PENK PHGR1 PLA2G4D PLEKHG7 PLPP4
PNMA8C PROZ PRSS54 PTGIR PTGS1 PTK6 PTPN20 PTPN22 PTPRH RANBP3L RBPJL RD3 REG4 RND3 RNF24 RPEL1 RRM2B RUVBL1 S100Z SCRN2 SCRT2 SIRPB1 SKA3 SLC27A5 SLC2A9
SLC35A4 SLC35G5 SLC8A3 SMPX SOFU1 SOHLH2 SOWAHB SPATA20 SPDYE18 SPINK2 SPINK4 SPMIP10 SPOCK2 SSH3 ST6GALNAC1 STK4 SYCP1 SYNGR4 TBC1D10C TBX20 TENT5D TEX26 TFF3 THAP4 TLE6
TMEM121 TMEM229A TMEM72 TP53AIP1 TRIM10 TRIM17 TRIM69 TSPAN32 TUBB8 UCKL1 VIT VPREB3 VPS33B VSTM5 VSX2 VWA7 WDR64 WNK3 WNT5A XCL1 XCL2 ZAN ZAR1 ZNF14 ZNF705D
